Gene set: MGS1263 Murine heart age12wk v age3wk GSE50399
Species: Mus musculus
Database: Enrichr library SysMyo Muscle Gene Sets
Study: GSE50399
Set type: genes differentially expressed in disease samples or models against controls
Resource: http://sys-myo.rhcloud.com/

Up-regulated or higher (105):
1810014B01Rik 4921531C22Rik Acaa1a Actr6 Adam9 Aida Alg6 Ankrd13a Atrnl1 Bend3 Bex1 Bud31 Cdk8 Cep20 Cpsf3 Cry1 Cryz Ctbp1 Ddx54 Dnajc8 Epc2 Fbxo11 Fbxo33 Fem1c Fsaf1
Gltp Gm43667 Gt(ROSA)26Sor Hsd17b4 Ift54 Ipo11 Jak2 Kcnj12 Lpcat1 Lrif1 Lyar Lztfl1 Mcl1 Mcm4 Mettl25 Mettl9 Mfsd1 Mtmr10 Myo1h Myom2 Nae1 Naf1 Notch3 Nsmce2 Nup160
Ogfod1 Osbpl8 Parp12 Phf10 Phlpp1 Pip4p2 Pms1 Prorsd1 Pum2 Qrsl1 Rabep2 Rbm20 Rer1 Rfc4 Rfwd3 Rfx5 Rnf44 Rp9 Rtca Sacm1l Samm50 Siral2 Skic8 Slc18b1 Slc25a16
Slc25a40 Slc30a9 Sod1 Spopl Srsf11 Taf9b Tasp1 Tbc1d32 Tia1 Tmeff1 Tmem18 Tmem245 Tmem71 Trim39 Trim41 Trim56 Uqcc5 Usp33 Usp46 Vkorc1l1 Wapl Wdr75 Zc3h4 Zfp110 Zfp397
Zfp472 Zfp51 Zfp748 Zfp942 Znhit6
